Silenced gene: GOLGA6L9
Species: Homo sapiens
Database: CM4AI KOLF21J CRISPRi Gene Perturbation Atlas, Harmonizome

Up-regulated genes (226):
DGLUCY, DMTN, APOBEC4, CPSF4L, B3GNT8, C7orf78, CELF3, KCTD7, ESPNL, ITIH2, G0S2, C1GALT1C1, ARGFX, EFCAB9, RIIAD1, CATSPERT, CCDC73, EPB42, CTDSPL2, SLC25A32, MTIF3, TFAP2A, KCNJ1, FGF23, SHD,
NAPSA, CA1, ABCA10, KLK15, NDUFA8, FGF18, PSKH2, CGB7, IRAG2, MEOX2, SNX31, CCDC61, POTEE, SLX1A, DDX55, CATSPERD, EDN3, AGPAT2, DPM1, PCDHGA12, C2CD5, CYB5R3, ZC2HC1B, FAM167A, SOWAHB,
ARHGEF11, ZNF805, PPP1R3D, RHEX, SMYD1, SPATA31H1, PRRX1, ZNF823, FIMP1, OR56B2, G6PC1, ACTL8, SMC1B, ARHGAP20, CTSF, OTOF, TFEC, DRD2, FBXL16, ABHD17B, GSTA1, ETV3L, KHDC3L, UBE2L5, KLHL17,
TMEM176A, HOATZ, DUSP8, CYP4Z1, RNF17, GLYATL1B, IAPP, SIGLEC9, GPR75, UPP2, TM4SF1, DIS3L2, PCDHA2, ERVV-2, PI15, TNFAIP3, ITK, IFNAR2, NRGN, NTSR2, ATOH8, ARHGEF38, NXPE1, ZNF776, KPNA7,
TULP2, IDO2, PI16, JARID2, OXER1, SLITRK5, AVPR1B, UPK3BL2, EVPLL, INSM1, GRXCR1, NFAT5, IL11, DBH, TRIM73, ATP13A4, WDFY4, CXCR5, ZBED6, CT55, DEFB135, HAMP, THSD8, LPAR5, HBA2,
APOH, ZNF804A, TAF1A, RUNX3, SMIM41, SP140L, KCNE2, LOC107986837, NSUN6, COLEC10, PEAR1, CLEC18C, GYPB, CIMAP1A, SLX1B, UBE2QL1, PRR22, AZGP1, LAMA4, CISD2, GPR37L1, PIK3R5, C19orf85, TRIM15, C8orf90,
LYZL4, MOB3C, HADHA, LRRC43, BTNL9, CNIH2, CEMP1, PTPN20, BLK, SHPRH, ZFAND2A, SMPD3, PLEK2, PLGLB1, ZBTB35, FAM9B, IER5L, RGPD4, TRPC7, PGA5, PKD2L1, CC2D2B, ZNF99, KCNIP3, SPEF1,
ROM1, AKR7L, C11orf86, SLC25A34, TSSK6, HEPH, PATE3, SBSN, MAP3K7CL, NWD2, CTXN2, MEPE, TMOD4, XPNPEP2, LIPN, PAQR3, E2F1, FCGR2A, MS4A4A, LMX1A, ADCY2, TMEM150A, TEX12, DMP1, GPR37,
C17orf107, LOC122539214, FSHR, HRG, THOP1, LMX1B, ZNF691, HIGD2B, PROP1, P2RX1, SLITRK1, CASC3, ATP8B2, SLC7A10, PRG2, KCNA5, MCHR2, ARSF, LIME1, BTN1A1, SUCLG1, CLCA1, KCNK3, ATP4B, C9,
MYCT1
